Set: SLC35B2
Species: Homo sapiens
Database: Harmonizome dataset CM4AI KOLF21J CRISPRi Gene Perturbation Atlas
Description: solute carrier family 35 (adenosine 3'-phospho 5'-phosphosulfate transporter), member B2. Sulfotransferases (e.g., SULT4A1; MIM 608359) use an activated form of sulfate, 3-prime-phosphoadenosine 5-prime-phosphosulfate (PAPS), as a common sulfate donor for sulfation of glycoproteins, proteoglycans, and glycolipids in the endoplasmic reticulum and Golgi apparatus. SLC35B2 is located in the microsomal membrane and transports PAPS from the cytosol, where it is synthesized, into the Golgi lumen (Kamiyama et al., 2003 [PubMed 12716889]).[supplied by OMIM, Mar 2008] (NCBI Entrez Gene Database, 347734)
Set type: gene perturbation
Association: gene-gene perturbation associations by differential expression of gene A following perturbation of gene B
Measurement: gene expression by RNA-seq

Increased expression (225):
CFHR3, CABP4, TNFRSF6B, BTC, UGT1A7, PRSS41, PGBDF, TOMM20L, CASP4, IL5RA, PLIN1, CD1C, COL20A1, TSHB, SOX1, CD96, MYBPHL, NPAP1, FAM167A, XAF1, SCN2B, NRAP, GJA10, DMRTC1B, IL2RA,
PRDM13, TMC2, AIPL1, GSTT2, STK31, MPP4, NMUR1, NMUR2, BHMT2, HBZ, COL8A1, TUBB1, CIITA, MYOM3, SFTPB, PTGER2, DLX4, MAGED4, GNG13, NRSN1, LOC124909439, CCDC9B, IRAG2, ALDOA, PLG,
GPX5, DUSP8, FRG2C, RSPH4A, TFF2, FAM237B, ACOD1, LRTM3, CIMIP2A, SPMAP2, C1orf232, C17orf113, CFAP97D2, GREP1, DNAAF6, MPIG6B, IQCF1, IFIT1B, TRIM31, LDHAL6B, CCDC17, TMIE, TLE6, PCDHA2, IL12RB1,
CD300LG, FPR2, USH1G, DNASE2B, LEF1, C10orf53, LRRN4CL, FMR1NB, OOSP1, IL1R1, PIWIL1, CFAP45, CCNT2, UIMC1, SYCP1, DSPP, PAGE2B, GP2, POF1B, EFCAB9, SERPINB13, BPI, LCN1, UGT2B15, WFDC6,
WFDC9, CH25H, TIGIT, CLEC7A, RGR, LPAR5, MC5R, C9orf57, PRSS54, FCN3, CHRFAM7A, CMTM5, PLA2G4D, C11orf16, HTR1E, CD28, EFCAB12, TYR, HLA-DMB, CLEC18B, CCDC70, DRC7, OR52N5, GSDMC, DMRT1,
TF, ITGB2, CDH10, MCCD1, MUC16, VWA7, BCL2A1, HRCT1, P2RX3, KLK7, KLK3, ITGAM, GREM1, TUBAL3, ANKRD2, NLRP6, IL37, LPA, POPDC2, CIB3, GCSAML, PSG3, LYZL1, KCNK15, MMP12,
PASD1, RBP4, PXT1, DUOXA1, WFDC10A, RBP3, GPBAR1, XCR1, GALNT15, PCDHGA5, MTHFD2L, PIEZO2, ARHGAP6, DRICH1, RXFP1, PIK3AP1, ZNF280D, OSBPL1A, TNFRSF11A, PAK3, SH3GLB2, STX3, CHKB, RASGRF1, MED10,
PAQR7, CD302, PRDM6, RDH16, VSIG1, CSMD3, SLC37A2, GUCY2D, GMPPB, HADHB, SLK, SIAH3, DNA2, TMEM255A, FAM240A, OSR2, ZNF441, CTSZ, TPSD1, PAPOLB, TNK2, NDUFS5, VPS26B, HEBP2, TPRKB,
GRIK1, LBH, ATP5PF, ZNF385C, PAWR, KLKB1, SCMH1, CNTNAP3, DYNLT1, DEPDC7, LRFN1, NTM, LAMA1, ADGRB3, ICOSLG, DGCR8, FLOT2, SETD2, WDR6, MAP3K4, STARD10, ZNF660-ZNF197, AK4, HMSD, DNAJC14

Decreased expression (91):
SIDT2 CRELD2 PROB1 CRBN MICAL2 SEL1L2 COMMD2 CKM AMDHD1 LOC124903233 LHX6 TTLL10 PGBD4 GPR183 CDH15 KLK11 CSTL1 IL17REL EOMES EQTN LTB C1orf105 POU3F2 TTC39A RBM12
FANK1 CXCL12 DAAM2 RERE GVQW3 TNFSF9 MAFA IRAK1 SLC35B2 CDH6 NQO2 UBA2 ZNF77 PPP1R17 ABCC8 PYGL SLC18A2 DDAH1 H4C13 TIMD4 NIPSNAP3B PSPN SCAMP5 TRA2A MUC3A
ST3GAL3 MSH6 KCNIP3 CARD6 CTF1 ADPRH TERF1 SLC25A4 B4GALT1 WIZ MYLK IL23A SYN3 EVI2A CASR DNMT3B UTP4 LIN54 PDHX MANBAL CFAP44 SBK2 SSX2IP CNTNAP1 RIOK3
ID1 PROCA1 PAIP2B AKIRIN1 NECAB2 HPSE GNRH1 PLXNC1 CCDC80 NOMO3 MXRA8 MOB1A ZNF574 FZD5 SSNA1 NAPEPLD
